Gene list: BRD-K05396879_15-delta prostaglandin J2_VCAP_6.0_h_10.0_um
Species: Homo sapiens
Database: Harmonizome dataset LINCS L1000 CMAP Signatures of Differentially Expressed Genes for Small Molecules
Set type: small molecule perturbation
Association: gene-small molecule associations by differential expression of gene following small molecule perturbation
Measurement: gene expression by L1000 assay

Increased expression (17):
1060P11.3, AKR1C1, AKR1C2, CBR3, DUSP5, GCLM, HMOX1, HSPA1A, HSPA6, HSPA8, IER5, KIF14, ME1, NQO1, OXTR, PIR, SLC7A11

Decreased expression (13):
- GREM1 (gremlin 1, DAN family BMP antagonist)
- ASPN (asporin)
- TMEM45A (transmembrane protein 45A)
- RAI14 (retinoic acid induced 14)
- PDE1A (phosphodiesterase 1A)
- RUNX1T1 (RUNX1 partner transcriptional co-repressor 1)
- KRT15 (keratin 15)
- S100A8 (S100 calcium binding protein A8)
- DEPTOR (DEP domain containing MTOR interacting protein)
- ITGBL1 (integrin subunit beta like 1)
- CPM (carboxypeptidase M)
- PRKCD (protein kinase C delta)
- IFI16 (interferon gamma inducible protein 16)
